LJP006 A549 24H-PD-0325901-1.11
Homo sapiens, Enrichr library LINCS L1000 Chem Pert

Set type: genes differentially expressed after treatment with a drug or compound
Resource: https://clue.io/

Up-regulated or higher (127):
ABAT, ABHD4, AHNAK, ANXA4, ASS1, ATF3, ATP2B4, AVPI1, AZGP1, BLNK, BST2, CCNG2, CD99, CDK19, CDKN1C, CERK, CFB, CFD, CHI3L2, CLU, COL1A1, COL4A1, CRYAB, CTNNA1, CTSA,
CX3CL1, CXCL2, CYFIP2, DEPP1, DHCR24, DNAJB2, DSP, DUSP1, EFEMP1, EFNA1, EPAS1, FABP4, FADS3, FLNB, FLRT3, FOLR1, FOSL2, FSTL1, FSTL3, GADD45B, GDPD5, GLS, HLA-B, HLA-C, HLA-E,
HLA-F, HLA-G, HMOX1, HOXA5, IFI27, IFI6, IGFBP7, IL32, ITGA5, JUN, KRT14, KRT17, KRT5, LAMA3, LAMB3, LBH, LOX, LSS, MAF, MAOA, MBNL2, MSMB, MSMO1, MT1X, MVP,
NDRG1, NEFH, NFIL3, NR3C1, NREP, NUDCD3, ORAI3, OSBPL9, PDGFA, PDZK1IP1, PNRC1, POR, PSMB8, PSMB9, PXDN, PYCARD, RAB32, RAB9A, RASGRP1, RETREG1, RHOB, S100A10, SCARB1, SCD, SCGB1A1,
SCPEP1, SELENOP, SERPINA3, SERPINE1, SGK1, SNAI2, SOD2, SOX4, SPARC, SPINK2, SPON2, ST6GALNAC2, STAT3, STXBP2, SULT1A1, SYBU, SYNGR3, SYNPO, TAX1BP3, TNFAIP3, TSC22D3, TSKU, TUBB2A, UGDH, VAT1,
VLDLR, ZFP36

Down-regulated or lower (114):
- STEAP1 (STEAP family member 1)
- PCSK1 (proprotein convertase subtilisin/kexin type 1)
- GINS2 (GINS complex subunit 2)
- ETV5 (ETS variant transcription factor 5)
- PLA2G7 (phospholipase A2 group VII)
- ICMT (isoprenylcysteine carboxyl methyltransferase)
- NCAPG (non-SMC condensin I complex subunit G)
- CLC (Charcot-Leyden crystal galectin)
- DUSP2 (dual specificity phosphatase 2)
- TIAM1 (TIAM Rac1 associated GEF 1)
- SPON1 (spondin 1)
- HJURP (Holliday junction recognition protein)
- TFAP2B (transcription factor AP-2 beta)
- DSCC1 (DNA replication and sister chromatid cohesion 1)
- ARL4C (ARF like GTPase 4C)
- SMC4 (structural maintenance of chromosomes 4)
- CDC25A (cell division cycle 25A)
- HNRNPH3 (heterogeneous nuclear ribonucleoprotein H3)
- HMGA2 (high mobility group AT-hook 2)
- SQOR (sulfide quinone oxidoreductase)
- DUSP4 (dual specificity phosphatase 4)
- PHLDA1 (pleckstrin homology like domain family A member 1)
- E2F8 (E2F transcription factor 8)
- BPI (bactericidal permeability increasing protein)
- SPRY1 (sprouty RTK signaling antagonist 1)
- EXO1 (exonuclease 1)
- UBE2S (ubiquitin conjugating enzyme E2 S)
- DDX10 (DEAD-box helicase 10)
- RGS2 (regulator of G protein signaling 2)
- S100A12 (S100 calcium binding protein A12)
- DBF4 (DBF4-CDC7 kinase regulatory subunit)
- ST3GAL5 (ST3 beta-galactoside alpha-2,3-sialyltransferase 5)
- PRKCH (protein kinase C eta)
- PRSS3 (serine protease 3)
- SPARCL1 (SPARC like 1)
- MLPH (melanophilin)
- CCND1 (cyclin D1)
- MCM10 (minichromosome maintenance 10 replication initiation factor)
- IL1R2 (interleukin 1 receptor type 2)
- ETV1 (ETS variant transcription factor 1)
- CDC6 (cell division cycle 6)
- RGS1 (regulator of G protein signaling 1)
- TIPIN (TIMELESS interacting protein)
- SLC20A1 (solute carrier family 20 member 1)
- CENPA (centromere protein A)
- ITM2A (integral membrane protein 2A)
- RRM2 (ribonucleotide reductase regulatory subunit M2)
- C5 (complement C5)
- PDE4B (phosphodiesterase 4B)
- SNAP25 (synaptosome associated protein 25)
- CHEK2 (checkpoint kinase 2)
- TACC1 (transforming acidic coiled-coil containing protein 1)
- PHGDH (phosphoglycerate dehydrogenase)
- KIF14 (kinesin family member 14)
- AURKA (aurora kinase A)
- CRISP3 (cysteine rich secretory protein 3)
- ASRGL1 (asparaginase and isoaspartyl peptidase 1)
- DTL (denticleless E3 ubiquitin protein ligase adapter)
- BRCA1 (BRCA1 DNA repair associated)
- SPRY4 (sprouty RTK signaling antagonist 4)
- RAP1GAP (RAP1 GTPase activating protein)
- CDK1 (cyclin dependent kinase 1)
- CEACAM1 (CEA cell adhesion molecule 1)
- CTNNAL1 (catenin alpha like 1)
- POLE2 (DNA polymerase epsilon 2, accessory subunit)
- HMGA1 (high mobility group AT-hook 1)
- SPC25 (SPC25 component of NDC80 kinetochore complex)
- MCM4 (minichromosome maintenance complex component 4)
- PRG2 (proteoglycan 2, pro eosinophil major basic protein)
- ITGB5 (integrin subunit beta 5)
- MMP9 (matrix metallopeptidase 9)
- CCNF (cyclin F)
- SRM (spermidine synthase)
- TMEM97 (transmembrane protein 97)
- DKK1 (dickkopf Wnt signaling pathway inhibitor 1)
- KIF18B (kinesin family member 18B)
- DNA2 (DNA replication helicase/nuclease 2)
- MKI67 (marker of proliferation Ki-67)
- FOSL1 (FOS like 1, AP-1 transcription factor subunit)
- CDT1 (chromatin licensing and DNA replication factor 1)
- KCTD12 (potassium channel tetramerization domain containing 12)
- TACC3 (transforming acidic coiled-coil containing protein 3)
- USP1 (ubiquitin specific peptidase 1)
- PKIA (cAMP-dependent protein kinase inhibitor alpha)
- PTPN12 (protein tyrosine phosphatase non-receptor type 12)
- CENPE (centromere protein E)
- ECT2 (epithelial cell transforming 2)
- HSD17B11 (hydroxysteroid 17-beta dehydrogenase 11)
- SHCBP1 (SHC binding and spindle associated 1)
- TSPAN5 (tetraspanin 5)
- PAEP (progestagen associated endometrial protein)
- CEACAM8 (CEA cell adhesion molecule 8)
- TRA2B (transformer 2 beta homolog)
- DUSP5 (dual specificity phosphatase 5)
- NT5E (5'-nucleotidase ecto)
- FEN1 (flap structure-specific endonuclease 1)
- DEFA4 (defensin alpha 4)
- MUC5B (mucin 5B, oligomeric mucus/gel-forming)
- FCN1 (ficolin 1)
- DUSP6 (dual specificity phosphatase 6)
- IER3 (immediate early response 3)
- UBE2C (ubiquitin conjugating enzyme E2 C)
- SPRY2 (sprouty RTK signaling antagonist 2)
- CXCL9 (C-X-C motif chemokine ligand 9)
- NSD2 (nuclear receptor binding SET domain protein 2)
- AGR2 (anterior gradient 2, protein disulphide isomerase family member)
- CCNA2 (cyclin A2)
- PHLDA2 (pleckstrin homology like domain family A member 2)
- RFC3 (replication factor C subunit 3)
- MAD2L1 (mitotic arrest deficient 2 like 1)
- BIRC5 (baculoviral IAP repeat containing 5)
- RAD51AP1 (RAD51 associated protein 1)
- SUV39H1 (SUV39H1 histone lysine methyltransferase)
- MCM3 (minichromosome maintenance complex component 3)
